Organism: Homo sapiens
Source: Harmonizome dataset LINCS L1000 CMAP Signatures of Differentially Expressed Genes for Small Molecules
Set type: small molecule perturbation
Association: gene-small molecule associations by differential expression of gene following small molecule perturbation
Measurement: gene expression by L1000 assay

Increased expression (25):
HOXA5, HLA-DQA1, FRMD4B, ALDH1A1, PGGHG, CLU, RUNX1T1, CNOT4, RNASE1, SPP1, EIF1AY, ARHGEF3, SEL1L3, DCN, PTP4A3, VTCN1, TNFSF10, HNMT, PRKAR2B, SERPINA5, CFI, DACH1, HLA-DQB1, LMO2, COL11A1

Decreased expression (38):
- 1060P11.3
- ABHD2 (abhydrolase domain containing 2, acylglycerol lipase)
- ACTN1 (actinin alpha 1)
- AHNAK2 (AHNAK nucleoprotein 2)
- ALCAM (activated leukocyte cell adhesion molecule)
- ANPEP (alanyl aminopeptidase, membrane)
- BAG2 (BAG cochaperone 2)
- CBR3 (carbonyl reductase 3)
- CCND1 (cyclin D1)
- CD9 (CD9 molecule)
- CDC42EP3 (CDC42 effector protein 3)
- COL6A3 (collagen type VI alpha 3 chain)
- CTSB (cathepsin B)
- CXCL8 (C-X-C motif chemokine ligand 8)
- DDIT4 (DNA damage inducible transcript 4)
- EFNB2 (ephrin B2)
- EIF2S3 (eukaryotic translation initiation factor 2 subunit gamma)
- FHL1 (four and a half LIM domains 1)
- GNAI1 (G protein subunit alpha i1)
- GSDME (gasdermin E)
- HMGA1 (high mobility group AT-hook 1)
- IRS2 (insulin receptor substrate 2)
- KRT7 (keratin 7)
- MICAL2 (microtubule associated monooxygenase, calponin and LIM domain containing 2)
- NBPF10 (NBPF member 10)
- NEAT1 (nuclear paraspeckle assembly transcript 1)
- NPY (neuropeptide Y)
- PAN2 (poly(A) specific ribonuclease subunit PAN2)
- POPDC3 (popeye domain cAMP effector 3)
- PXDN (peroxidasin)
- S100P (S100 calcium binding protein P)
- SMAD3 (SMAD family member 3)
- SMC1A (structural maintenance of chromosomes 1A)
- SPRY2 (sprouty RTK signaling antagonist 2)
- SYT1 (synaptotagmin 1)
- TNC (tenascin C)
- TPM2 (tropomyosin 2)
- XIST (X inactive specific transcript)

Set: BRD-K21680192_mitoxantrone_MDAMB231_3_h_0.04_um
